# BRD-K25433859_-666_MCF7_6.0_h_10.0_um

Organism: Homo sapiens
Source: Harmonizome dataset LINCS L1000 CMAP Signatures of Differentially Expressed Genes for Small Molecules
Set type: small molecule perturbation
Association: gene-small molecule associations by differential expression of gene following small molecule perturbation
Measurement: gene expression by L1000 assay

Increased expression (55):
RNASE1, XIST, COMP, HSPA2, ADD3, FCGR2B, CCL20, HMGCS1, MSMO1, ROBO1, HMGCR, TPSB2, EFNB2, SC5D, DDIT4, TPSAB1, CYP51A1, FDFT1, INSIG1, CAV1, IRS2, DHCR7, RUBCNL, AGAP1, TRIM2,
SCD, SLC2A6, H2BC8, ALDOC, SLC12A2, FDPS, RAPGEF5, FTH1, TIMP1, GLUL, CHI3L1, FASN, IDI1, NPTX2, KDM3A, AHNAK2, SQLE, FILIP1L, DHCR24, EDN1, LDLR, CAB39, HSPA6, SCGB1D2, NSDHL,
ACSL3, PRUNE2, MTSS1, DUSP6, 1060P11.3

Decreased expression (19):
- KDM5D (lysine demethylase 5D)
- TUSC3 (tumor suppressor candidate 3)
- SRGN (serglycin)
- PLAC8 (placenta associated 8)
- BST2 (bone marrow stromal cell antigen 2)
- MAGEA3 (MAGE family member A3)
- HAPLN1 (hyaluronan and proteoglycan link protein 1)
- KRT13 (keratin 13)
- KRT7 (keratin 7)
- STAB1 (stabilin 1)
- ID1 (inhibitor of DNA binding 1)
- SMAD7 (SMAD family member 7)
- FPGS (folylpolyglutamate synthase)
- RPS4Y1 (ribosomal protein S4 Y-linked 1)
- PODXL (podocalyxin like)
- TOR1A (torsin family 1 member A)
- ELK3 (ETS transcription factor ELK3)
- ID2 (inhibitor of DNA binding 2)
- ID3 (inhibitor of DNA binding 3)
